Set: Carboplatin-6 mg/kg in Saline-Rat-Liver-0.25d
Species: Rattus norvegicus
Database: Enrichr library DrugMatrix
Set type: genes differentially expressed in rat or human cells and tissues after a compound
Resource: https://ntp.niehs.nih.gov/drugmatrix/

Up-regulated or higher (285):
A2m, Aadac, Aadat, Abca1, Abca8a, Acaa2, Acss2, Ada, Adh1c, Adhfe1, Afg3l2, Auh, Ahcy, Akap4, Akr1a1, Aldh3a2, Aldh6a1, Ang, Aox1, Apcs, Apoa1, Apoa2, Apoa5, Arg1, As3mt,
Asgr2, Atp5f1a, Atp5f1c, Atp5mc1, Atp5mc3, Atp5mf, Atp6ap2, Atp6v0b, Bkgd, Bri3, Bzw1, C1qbp, C2, C3, C4bpb, Ca3, Ccdc47, Cd63, Cdo1, Cdv3l1, Cfi, Chchd3, Chdh, Chpt1, Cideb,
Cisd1, Clta, Cnn3, Col4a1, Copa, Cops9, Cp, Cpt1a, Creld2, Cstb, Cxcl1, Cxxc5, Cyb5a, Cyp1a2, Cyp2j3, Cyp3a18, Cyp4f6, Dcxr, Decr1, Depp1, Dgat2, Dnaja2, Echdc2, Eci3, Eef1b2,
Ei24, Eif2s2, Eif3g, Eif3h, Eif4g2, Emc3, Esd, Etf1, Etfb, F10, Fabp1, Fabp2, Fabp7, Fads1, Fam111a, Fam120a, Farsb, Fetub, Fmo1, Fmo5, Fth1, Galnt2, Gars1, Gbe1, Gcgr,
Gch1, Gclm, Gk, Glul, Gne, Gnpnat1, Gsr, Gsta2, Gsta3, Gstt3, Gys2, Hacl1, Hadh, Hadhb, Hdip1, Hmgb1, Hmgn1, Hnrnpk, Hp, Hprt1, Hsbp1, Hspa5, Hspa8, Hypk, Icam1,
Il6r, Immt, Irak1, Itih3, Itih4, Itpa, Ivns1abp, Jade1, Kdelr1, Kdelr2, Lamtor2, Larp4b, Ldha, Ldhal1, Lipc, LOC679725, Lrpprc, Manf, Mcee, Mdh2, Mgst1, Mif, Mrpl17, Mrpl30, Mrpl41,
Mrpl53, Mrps35, Msmo1, Msrb1, Mtch2, Mtss1, Ndfip1, Ndufb7, Ndufs2, Nedd4l, Nipsnap3a, Nit2, Nlgn2, Nme2, Nob1, Npc2, Nqo1, Nrbp2, Nsun2, Nupr1, Os9, Pacc1, Pbld1, Pcbp1, Pck1,
Pdcd6, Pfdn1, Pfkfb1, Pgcka1, Phb2, Plau, Plbd2, Plpp5, Pnpla2, Pold4, Pole4, Polg2, Pon2, Popdc2, Ppcs, Prap1, Prdx1, Prkd3, Psma2, Psmb4, Psmd6, Ptcd3, Pts, Pxmp2, Pyroxd2,
Rab5if, Rbis, Rcl1, Retreg1, RGD1561181, Rida, Rmnd5a, Rnase4, Rnf128, Rnf139, Rnf19a, Rpl10, Rpl10a, Rpl12, Rpl18, Rpl21, Rpl23, Rpl29, Rpl32, Rpl35a, Rpl39, Rps10, Rps11, Rps15, Rps17,
Rps19, Rps20, Rps3a, Rps5, Rps6, Rps7-ps20, Rps8, Rrbp1, Rtcb, S100g, Sc5d, Sdc2, Sdhb, Sdhd, Sec11a, Sec23b, Serp1, Serpina3n, Serpina7, Serping1, Slc22a1, Slc37a4, Smim14, Smpd1, Smpdl3a,
Snx3, Snx5, Son, Sorbs1, Spp2, Ssr2, Stard10, Stard7, Stt3b, Sult1a1, Sult2a1, Tars1, Tgoln2, Tm4sf4, Tm9sf2, Tmed9, Tmem150a, Tmem183a, Tpt1, Trappc13, Tspan31, Tubb4b, Ugdh, Ugp2, UGT1A6,
Uqcrc2, Uqcrh, Urah, Usp5, Vdac2, Vdac3, Vegfa, Vmp1, Zc3h15-ps3, Zfand6

Down-regulated or lower (315):
Abcc6, Abhd14b, Acaa1b, Acadl, Acads, Acp2, Acsl1, Acsl4, Acyp1, Adamts1, Adipor2, Adora3, Adra2b, Adtrp, Aif1, Ak3, Akr1c14, Akr1d1, Alas2, Alb, Amacr, Anp32a, Apoc1, Araf, Arf5,
Tat, Atp5f1d, Atp5mc2, Atp5pb, Avpr1a, Baat, Babam2, Banf1, Bcas2, Bckdhb, Bsg, C18h18orf32, C4bpa, C9, Camk1, Canx, Cavin3, Cbr4, Ccl6, Cd302, Cdc42, Cdc50a, Cebpa, Ces1c, Ces1e,
CES5, Churc1, Clec4f, Clpx, Clu, Cmc1, Comt, Cope, Cox7b, Cpb2, Creg1, Crem, Csad, Csde1, Cth, Ctsc, Ctss, Cxcl12, Cycs, Cyp2a2, Cyp2c11, Cyp2c22, Cyp2c6, Cyp2e1, Cyp3a23-3a1,
Ddx6, Desi2, Dmgdh, Dnajc15, Dnajc3, Dpys, Ebp, Echs1, Egfr, Eif5, Enpep, Enpp1, Enpp2, Ephx2, Erlin1, Ethe1, Fah, Fasn, Fbp1, Fbxo9, Fbxw5, Fcgrt, Fcna, Fkbp1a, G6pc1,
Gamt, Gc, Gckr, Gda, Gjb1, Gldc, Gls2, Glyatl2, Gnmt, Grhpr, Grpel1, Gstm1, Gucy1b2, H1f0, Haao, Hacd2, Hal, Hand1, Hao2, Havcr1, Herpud1, Hmgcs1, Hoga1, Hpn, Hrg,
Hsd17b2, Hsd17b6, HSD3B, Hsd3b7, Hspb8, Hspe1, Iah1, Igfbp3, Inhbe, Inmt, Insig2, Isca2, Ivd, Katnbl1, Kcna2, Khk, Klf9, Pnp, Kmt2b, Kynu, Lage3, Lamp2, Lcat, Lias, LOC100125365,
LOC100910973, LOC120101643, LOC498277, Lrp1, Lsr, Luc7l2, Macrod1, Maob, Map2k5, Mat1a, Mbl1, Mgat1, Mpc1, Mpst, Mrfap1, Mrpl15, Mrpl28, Mrpl9, Mrps25, Mrps5, Mrps7, Mst1, Mtarc1, Mtarc2, Mterf4,
Myd88, Nae1, Naxd, Naxe, Ncl-ps1, Ndufa5, Ndufb10, Ndufb8, Nedd8, Nfe2l2, Nptxr, Nr1h4, Nsdhl, Nubp1, Nudt7, Orm1, P4hb, Pabir1, Pah, Paxx, Pdia3, Pdia4, Pdia5, Pecr, Pemt,
Pfdn5, Pgam1, Pgrmc1, Pigr, Pitpnb, Pklr, Plg, Plpp3, Plrg1, Pmpca, Pmvk, Pon1, Ppp1cc, Ppp1r3c, Ppp2r1b, Prdx4, Prelid1, Proc, Prodh2, Prph, Psma1, Psma4, Psma5, Psmb10, Psmb3,
Psmb7, Psmc1, Psmc2, Psmd11, Psme1, Psmg1, Pttg1ip, Rab11a, Rab38, Rbm25l1, Rbm8a, Rbp1, Rcbtb2, Retsat, Rnf10, Rnh1, Rpp14, RT1-Da, S100a16, S100b, Sar1b, Sccpdh, Sdf2l1, Sds, Selenof,
Selenop, Selenow, Serpina10, Serpina3c, Serpina3m, Serpind1, Sert1, Sigmar1, Slc10a1, Slc22a7, Slc25a10, Slc25a20, Slc27a2, Slc2a2, Slc38a3, Slc6a13, Slc7a9, Slco1a1, Slco2b1, Slpi, Smad5, Sparc, Srd5a1, Srsf5, Stac3,
Suclg1, SULT1C1, Sult1e1, Swi5, Tbca, Tent2, Timm13, Timm23, Tle5, Tmbim6, Tmem176a, Tmem205, Tmem223, Tmem256, Tmem53, Tor1aip1, Tprg1l, Tsku, Tst, Tuba1b, Txn1, Txndc12, Txnip, Ube2b, Ube2r2,
Ubl3, Ubl4a, Ugt2b15, Unc50, Uqcc2, Use1, Usp18, Uxt, Vkorc1, Vps25, Vtn, Wbp2, Xirp1, Xylb, Zfp36l1
